Organism: Homo sapiens
Source: Harmonizome dataset Tahoe Therapeutics Tahoe 100M Perturbation Atlas
Set type: drug perturbation
Association: gene-drug perturbation associations by differential expression of gene following drug perturbation
Measurement: gene expression by RNA-seq

Increased expression (100):
VIM, HSP90AB1, ENO1, SFTPA2, LDHA, HSP90AA1, ASPH, GPC6, IGFBP5, EGR1, HSP90B1, MACF1, PABPC1, DST, GBE1, MYH9, IMMP2L, HIVEP3, EEF2, MCL1, MT2A, APLP2, SETBP1, HNRNPA1, NAV1,
CALR, FN1, LRMDA, ACTN1, NDRG1, ZSWIM6, FRMD4A, HNRNPA2B1, PGK1, MDGA2, PPFIBP1, RPS12, ATP2B4, SPTBN1, PKM, B2M, AKAP9, ZC3HAV1, IFI6, BNIP3, CENPF, PLOD2, PHLDA1, LEF1, LPP,
ZBTB20, ITPR2, LOC102724023, PDIA6, CEMIP2, KTN1, PHC2, NPM1, PITPNC1, SEPTIN9, UTRN, EXOC4, BACE2, TPM3, SMYD3, BHLHE40, RBFOX2, TMTC2, SRRM2, PRELID2, HIVEP2, LGALS3, JUN, OSBPL10, CLIC4,
ATXN1, MLEC, SLC9A1, TLE4, SET, BRD2, EFNA5, CHD9, UBASH3B, ANXA2, TAGLN2, INTS6, ANK2, EEF1A1, DOCK4, HSPD1, NAP1L1, SYNE2, LGALS1, USP9X, MKI67, PRKDC, WNK1, TOP2A, FLNB

Decreased expression (100):
HSPA5, NAMPT, GAPDH, WSB1, ERO1A, IFI16, MDM2, SLC25A36, RNF145, TNFRSF19, CHSY1, PTPN12, RHEB, FOXJ3, EGLN1, HIF1A, TANC2, TMEM123, WDR45B, CNOT2, OGA, ZNF292, DDX17, PTTG1IP, IER3,
CDC73, NT5C3A, HILPDA, GDF15, FAM162A, CD109, USP3, SCFD2, KMT2E, REV3L, MKLN1, PAFAH1B1, RBM39, SSBP2, RHOA, HBP1, PAN3, PTMA, ZC3H7A, ARID2, NPEPPS, RBPJ, PTPRD, TNNC1, MAP3K2,
PXMP2, RNF24, TMEM263, PJA2, INSIG2, SCD, MEF2A, KHDRBS1, SREK1, PHF21A, POM121, RBM33, TRIM2, GHR, PLCB1, COL19A1, ZMYND8, PDPK1, CAPZA2, PNISR, MT1X, PTK2, UBE2D3, NOP58, FIP1L1,
SEC24B, PPP2CA, KBTBD2, PI15, GARS1, NFE2L2, PRRC1, GPCPD1, NDFIP1, RPS24, CDK19, SMAP2, ZDHHC20, MTF2, MIMS1, GPNMB, P4HA2, ANAPC5, CALD1, SRPK2, NPR2, PYGB, ODR4, CTDSPL2, BMPR1A

Gene list: Erdafitinib _C32
Erdafitinib perturbation in C32 cell line (Tahoe Therapeutics)
